Gene set: LJP009 HT29 24H-sunitinib-3.33
Species: Homo sapiens
Database: Enrichr library LINCS L1000 Chem Pert
Set type: genes differentially expressed after treatment with a drug or compound
Resource: https://clue.io/

Up-regulated or higher (58):
DST, CHL1, COL4A5, TCFL5, LDLR, AXL, MT1E, HOOK2, SLC7A11, C6orf62, SMYD2, DSE, CCN1, RDH11, SRPX, SPTBN1, F13A1, ERAP2, PCDH9, MPPED2, TACC1, WT1, CD86, MATN2, SDC2,
LAPTM4B, SPOCK1, PODXL, KIF20A, TOX3, ACSL1, SELL, ICAM2, GLIPR1, ECI2, UST, PTPRC, HLA-DQA1, PSAT1, FOSL1, GNAQ, KIF14, SERPINI1, COL18A1, SLC26A2, FHL2, MS4A4A, ABAT, HDGFL3, PAWR,
SYBU, EVI2A, CGRRF1, CAV1, SLC4A4, PXDN, BAG2, THBS1

Down-regulated or lower (62):
SETBP1 LPL HES1 TOP2A PEG10 RND3 RNMT BMP2 NFKBIA TRIB1 IMPA2 TOMM70 FGG MCM6 PSENEN VPS72 RPS5 ATP1B1 HMOX1 DBI IGHD CXCL10 CGA CDH1 HPGD
S100A9 MTHFD2 CRABP2 SLC2A3 UBE2A CEP57 PLBD1 HSPA1A FABP7 MMP7 HLA-DQB1 HSPA6 CD24 IGL ELF3 SLPI TCN1 DUSP6 S100A8 UBE2C SELENBP1 RNASE4 LUM PLIN2 HBB
CDK1 GPC3 NET1 SH3BGRL3 POLR2I S100A7 NRIP1 HK2 CA12 SLCO4A1 NIT1 KRT19
